BMPR1A_knockout_222_GSE48092
Homo sapiens, Enrichr library Kinase Perturbations from GEO

Study: GSE48092
Set type: genes differentially expressed after knockdown, knockout, mutation or overexpression of the named gene
Resource: http://www.ncbi.nlm.nih.gov/geo/

Up-regulated or higher (300):
AAK1, ABCA1, ABI1, ACE2, AIDA, AIFM1, AIFM2, AKAP6, ALAS1, ALOX5, ANGPTL3, ANKRD11, ANKUB1, AP1G1, APPBP2, ARAF, ARAP1, ARHGEF7, ARL13B, ARL4A, ARSK, ASB7, ASF1A, ASH2L, ATP6V1B2,
ATP8B1, B4GALT5, BDH1, BRCC3, BRINP2, CCDC73, CCDC80, CCT2, CDC27, CDC42BPB, CDK12, CENPT, CEP68, CFHR1, CFTR, CHD1, CHML, CKAP2, CKMT2, CLCN4, CLCN5, CLEC4D, CNEP1R1, CNOT6, COL5A2,
COPB2, COPS3, CPB1, CPEB3, CPEB4, CPPED1, CREBBP, CRISP1, CSNK2A2, CSRNP3, CTTN, CYB5D1, CYP7B1, DDHD2, DENND1A, DESI2, DGAT1, DGKG, DHX58, DNAJC10, DNAJC7, DPY19L3, EGR2, EHD2, EIF2S3,
EIF4ENIF1, ELF3, ELL, ELP2, EPS15L1, ERI1, EXOC1, FAABTP, FABP9, FAM178B, FAM193A, FBXW2, FBXW9, FGFR4, FKBP2, FRK, GARNL3, GDAP2, GGT1, GLCE, GMFG, GNPAT, GOLGA7, GPS2, GUCD1,
H2BC4, HIF1A, HORMAD1, HPRT1, HSBP1, HSP90AB1, HSPA13, IARS1, IFI16, IKBKB, IL13RA1, IL15, IL4, IMPACT, INO80C, INO80D, IRF3, IST1, ITCH, JTB, KARS1, KCNRG, KCTD21, KDM5B, KLF8,
KLHL2, KPNA6, KRT14, LDLRAP1, LHFPL6, LIF, LMBR1, LRPPRC, LRRC28, LY96, MADD, MAU2, ME1, MED26, MGLL, MGMT, MINDY3, MRTFB, MTMR9, MTREX, MYO9B, N4BP1, NALCN, NAPB, NCBP3,
NIBAN2, NIBAN3, NLN, NLRP9, NMNAT1, NNAT, NOL11, NPY1R, NUDT21, NUFIP2, NUP98, NXN, OR4A5, OR5AK2, OR6C6, OR7G1, ORAI1, OSBPL5, PALM3, PAM, PAMR1, PAPOLA, PATE2, PDCL2, PDE8A,
PGRMC1, PHAF1, PHLDA3, PICK1, PLCZ1, PLD4, PLK3, PLXNA1, PNPLA6, POLR2C, PPM1A, PPP1R17, PPP4R3B, PRIMPOL, PSD2, PSD3, PSMD11, PSTPIP1, PTPN3, RABGGTA, RANBP10, RBM27, RBMX2, RERGL, RETSAT,
RFX6, RIPK1, RIT1, RMC1, RPL10, RPS6KB1, RRAD, RSPRY1, RSU1, RTCA, SCN7A, SEPHS2, SHISA4, SLAIN2, SLC10A2, SLC10A7, SLC25A17, SLC31A2, SLC38A11, SLC5A7, SLC8B1, SLITRK6, SMAD1, SNAI3, SNAPC1,
SNX25, SPCS3, SPECC1L, SPEN, SPRED2, SPTAN1, SSR4, ST3GAL2, STAG1, STK4, STRIP2, SUCLG1, SULF2, SYCP2, TACC1, TAFAZZIN, TANGO6, TBC1D25, TEFM, TENT5D, TES, TGFB1, THOC5, TIMP1, TMEM51,
TMEM62, TMOD4, TMTC3, TNNI3K, TP53BP1, TRIM6, TRRAP, TSC22D1, TSPAN15, TSPAN7, TTL, TTPA, TUBB2B, TUSC3, UAP1, UBXN2B, UNC50, USF3, USP12, USP33, VAC14, VCAN, VGF, VPS13D, VPS36,
VPS53, VWDE, WAC, WDTC1, WFDC9, WNK3, XPNPEP2, YWHAH, ZBTB21, ZBTB38, ZCCHC14, ZFP1, ZMPSTE24, ZNF275, ZNF286A, ZNF407, ZNF436, ZNF48, ZNF710, ZNF711, ZNF791, ZNF821, ZNFX1, ZP3, ZSWIM4

Down-regulated or lower (300):
LGALS12, HEYL, WDR20, TMEM253, LAX1, XRCC2, OR1J1, GMCL1, TTC9C, CKAP4, ZNF664, ACTR1B, VEGFA, OR4N5, VTA1, CSTA, PLEKHM2, SSBP3, PTGES3, HSPA2, VPS26B, NARS2, COQ10A, FXYD6, OR52B4,
RABL6, WNT4, RBM11, BIK, CDCA8, HEPACAM, RPL22, TSLIG2, ST6GALNAC6, A4GNT, BEND6, UBQLN2, KLHL29, CNGB3, BHLHE22, TNXB, CLIC4, TNFRSF21, TACC3, MRPS16, HLA-DQB1, RPL28, ACVR1, PANK4, SEC22B,
C1QTNF7, RAB11FIP4, CLDN8, RHAG, STT3B, SIDT2, FGG, EFCAB11, DPY30, ZNF799, KLHDC3, LILRA5, ADIPOR1, FN3K, IL2RA, REXO1, CCDC107, KICS2, HAX1, ANKRD44, ZNF444, DCDC2C, OR51T1, INPPL1, RPS2,
SAMD4B, PALMD, TRNAU1AP, ZNF354B, FAM53A, CCDC198, BSX, EIF4B, NTS, PRTG, SMPD2, FAM107A, WDR72, MACROH2A2, CTIF, KLF14, C16orf54, RGMA, C16orf78, FAM151B, KLHL1, SCRN2, CETN3, ERI3, IL5RA,
DPT, TAP2, PAPSS2, DDX3Y, CUTA, NHERF4, BOC, MCMDC2, CCDC42, TULP1, TSPAN33, MSI1, KLRD1, HSPB6, SMARCD3, DLEC1, SPTY2D1, OLFML2A, KLF17, FAM186B, TMEM132E, LIN7A, WNT2, ERMP1, SELENOT,
RIBC1, AGO4, IL17A, NUDCD3, IQSEC2, IL33R, IGFN1, RAB7A, PNLIPRP2, WEE2, ANKS4B, PTBP3, SYCN, OPRL1, TIMM21, DLG3, TRO, SLC25A34, BAIAP2L2, ALG3, ARSG, SEC11A, P3H2, TMEM230, KCNIP4,
MDK, LGI4, THSD4, SAXO6, ANKRD7, KLK7, RETNLB, IFITM2, LEPR, SYT13, MIEN1, AKAP8L, PRSS50, OCIAD2, TXNDC11, SOX6, LRRC4C, FAHD2B, CRTC3, CBX1, AGTR1, RPL10A, NR4A3, ELAPOR2, GNG12,
MGAT5, MXRA8, THAP3, BPIFA2, STN1, IFNB1, DKK4, LETMD1, GDPD3, CHODL, LARP6, CHD3, TAAR2, FBXO7, NDUFB5, OR10G3, DTNBP1, CYP2C8, ZNF768, LIAS, INHA, HPS6, AQP8, ADGRF1, JAML,
ATP5F1C, MINK1, PAM16, DNAJC27, SNCB, NPHS2, ADAMTS10, SLC13A1, COL4A2, TEX13A, GLT6D1, L3MBTL4, RHPN2, OR11A1, SORT1, PPM1E, HMCN1, ALKBH6, TRAT1, OR8D1, UGT2B10, MOB3B, CRB1, C3orf62, BMP15,
PRRC2A, NXPH2, LIMCH1, BARX1, RPS13, AKIRIN2, GNL3L, BZW2, SNRPF, MAGED1, HNRNPUL2, OR10V1, PDCD5, TMEM232, NDUFB3, SH3GL2, RPS21, POLR2K, HP1BP3, TMEM237, MRPS5, CARD6, CDRT4, NUDT9, CLRN2,
OR5T2, BTBD2, KCNB2, PRR16, DELE1, DPM3, MAPK1, KBTBD12, SPTLC3, C1QC, SWI5, HFM1, ZNF202, DLST, POLG2, CDC25C, PHGDH, DAAM2, WIZ, ATP5PB, LCN9, KDM5D, CCDC166, GSTO2, SMARCAL1,
MN1, RILPL1, LIN7C, CHST9, AFG3L2, ASPN, LRRC18, CDC25B, NMBR, GNAI1, HLA-A, CHP1, HLCS, BMP7, SNN, BMPR1A, LAT2, HOXA13, PPIC, PDIA6, IGFL3, NOX1, SLC22A23, C11orf16, TDO2
